# BRD-K81318113

Organism: Homo sapiens
Source: Harmonizome dataset LINCS L1000 CMAP Chemical Perturbation Consensus Signatures
Set type: small molecule perturbation
Association: gene-small molecule associations by differential expression of gene following small molecule perturbation
Measurement: gene expression by L1000 assay

Increased expression (212):
MYL9, ORC3, NDUFA7, LSM4, RNF141, FBXO40, UBE2NL, MPV17, TIMM10, ARMCX4, TSPAN6, PSMD14, PFDN1, SLC18A3, RNASEH2A, AP3S1, WNT8B, C19orf53, ARL3, FABP5, LRRC1, OSGEPL1, CYC1, NPY, LY6D,
AKIP1, ARHGDIB, PDSS1, NUP37, TMEM126B, MRPS16, ATG12, TFB1M, HOXA6, ST20, CD300A, TREM2, CNN3, NXN, MRPL49, PDE6D, C12orf43, MIS18A, AP1S2, CD86, MRPS11, DERA, RFC2, SDHAF3, BNIP1,
NDUFB1, TIMM8B, TSPAN12, MRPL17, DCK, UBA3, HLA-DRA, ABCG4, B9D1, TUSC2, MRAS, CRADD, PRPF39, SLC25A23, UCHL5, CRYZL1, ALPK3, GAMT, DSCC1, TMEM14A, MRPL23, MAD2L1, HIKESHI, PSMB3, ATP5F1C,
ERCC8, SUCLG2, ILK, DBP, SKIC8, TSPAN31, ZNF576, UEVLD, LST1, MADCAM1, ADRA2B, RFC3, IFT52, RB1, OSTF1, COMMD9, ERH, CHRNB1, SLC50A1, POLE3, GTPBP8, MRPL57, TOMM22, KRR1, TRMT112,
STARD13, ADSL, COX6A2, MRPL42, BTBD1, RABEPK, KLK15, RPL26L1, CRYGD, RAD54B, EMC8, MS4A6A, NDUFB7, ZWILCH, CDKL2, AP4S1, ARL1, KCNC3, CD58, MAGEH1, LINC00339, PUS7L, MRPL39, RPE, UBE2N,
HCLS1, CZIB, THUMPD2, DEF8, MRPL58, MYBPC1, RBBP9, CKS2, PHKG1, PUDP, MRPS28, HSPA14, KRT10, GPR65, POP4, GGH, ARHGAP15, TEAD1, SNRNP25, NT5C3A, POLR2F, DPM1, CAB39L, ITGB3BP, ELP4,
MED28, DGUOK, RANBP1, NXT1, RAD51D, XRCC4, MYBPC3, APOC2, POLR2G, AIF1, TSLIG2, RRAS, PIGP, GLRX3, COPS2, UBL3, WDR76, PYGM, NUDT6, AOC4P, MYOT, LEPROT, PRELID3B, POT1, GATD3,
ITGAE, ANKRD2, PRDX3, PALLD, ASNSD1, GFUS, C1orf54, NUBPL, MECR, NELFCD, ENTPD2, GPX1, EPCIP, COX7A2L, RNASE6, C1QBP, HSPB6, RND2, CD48, NDUFB6, GPR135, ELAC1, PRMT3, CA14, COPZ2,
TMEM135, ABITRAM, SPATS2, BCAP29, NTAQ1, MYH6, CYB5B, MRPS33, CRYL1, MAPKAPK3, FAM216A, TAGLN

Decreased expression (212):
CLASRP SF3A1 BAIAP2L2 TXLNA ANK3 ELAC2 PTK2B HCFC1 ST3GAL1 RBM10 TEC SNRNP70 HNRNPM PLXND1 ZNF695 GBF1 KIFBP MTMR3 WAPL EDC4 SLTM UBA1 PLXNA1 ABL2 PYHIN1
EGR3 CCNI IGF2R CAMTA2 MAPK8IP3 MORC2 GARS1 YY1AP1 SETD1B SYT13 RABEP2 ZXDC AVL9 ZBTB17 OR11A1 TRIB1 TGOLN2 TFF3 SEMA6D BSDC1 CYLC2 GABRB3 PI4KB SLC20A1 SLC36A1
BRD4 ADD2 COL14A1 ARAF PRPF3 GOLGB1 LAMA3 MIER2 SUPT5H CRYBG1 BMP6 SEC16A CDK5RAP3 PARP1 TMEM131 SNRNP200 DMP1 CXXC1 LPAR2 FAM20B NCOR1 BCR CHST1 KDM7A MBD1
SRRT GUSB RANBP2 FOXJ3 UGT8 GRIN2A OR1E1 TBXT ZNF701 AACS MAU2 KDM5C SRRM2 VEGFD RBM15 POLR2A IL6 GCKR NSUN7 DHX30 CTC1 CNOT4 SPG7 ABCF1 RUNX1
NUDC PRRC2C COL11A2 KIF3B CCDC93 SLC30A1 YLPM1 UBR4 PPP1R10 SPO11 ARID1A TMEM109 ZC3H11A ITGA9 ARHGAP33 GLDC JARID2 TNFRSF10B KCND3 MAP2K7 TEAD4 KDM4A MARK3 TOB2 YTHDF2
KBTBD2 DDX5 KIAA0040 LCOR HLX KMT2B ARHGEF2 FGFR1 SEMA4A COL21A1 EP300 PHF8 TRIM26 GDF15 TUG1 IFNA16 TMEM39B PLAUR RNF44 SH2B1 SIGLEC6 IFNA5 NASP USP53 IFNA1
SLCO1B3 CALB1 SELENBP1 DGCR8 MED14 MRTFA ZNF480 MKRN1 NFATC1 DAZL CHRNB4 HTR2A CABIN1 GCC1 MMP19 LUC7L3 NMNAT2 PMAIP1 USP12P1 SP2 RERE BTBD18 SUSD6 SLC25A44 URGCP
POU2F3 TP53BP1 MMRN2 MMP20 HNRNPA2B1 NPVF TAP1 FOXO4 STXBP5L GPKOW PHIP ZNF84 KCNV1 DAPP1 MAT2A CHD8 CA1 DEPDC5 NXF1 PTHLH COL1A1 PHKA2 CDON UBE4A PLXNA2
ST18 MAP1S GSTT1 TBC1D10B CTCF PLEKHG3 MFN2 TRPC6 FOSB MED12 SRSF4 KDM6B
